Set: BRD-K80239721
Species: Homo sapiens
Database: Harmonizome dataset LINCS L1000 CMAP Chemical Perturbation Consensus Signatures
Set type: small molecule perturbation
Association: gene-small molecule associations by differential expression of gene following small molecule perturbation
Measurement: gene expression by L1000 assay

Increased expression (301):
RPS23 RPL23A RPL41 RPL7A RPS18 RPL32 RPS15A PLCB2 GALT KYAT1 RPL30 ABI2 SENP3 CRTC1 PSKH1 RPS10 MAPK14 MACROH2A2 MTHFSD PPP6R2 RPL39 TNFAIP1 ELK4 SIK2 BTBD2
TGIF2 KLC2 PLXNA3 CFAP74 LAMA3 PCDHA5 CLEC16A HLA-DOA RPLP0 CLCN2 TBC1D22A RPL27A TCF3 AAAS IFT38 CLIC3 CAPN10 C1orf35 ZBTB7B TP63 HEMK1 RPL9 APOA4 RPL31 PACS2
CEACAM4 ZNF276 CIDEC ROM1 TRAPPC9 KCNIP2 MUS81 CAAP1 FGFBP1 ZNF576 HERC2 TDP1 GUCA1B ORM1 RPS4X ZKSCAN3 CHPF2 SLC35C1 ZNHIT2 TBKBP1 HACL2 NOS2 MRAS YIF1B DSG3
KCNJ6 TEDC2 SFXN1 NOX5 FMO3 ZNF609 ADRB3 ANKRD26 RPAP1 APBB3 PYCR3 PBX2P1 RPLP1 CCDC51 IDUA PITX3 BCL2L2 ECE2 PLEKHJ1 TYRO3 ZNF133 TRABD E2F4 KRCC1 MBD5
CAMKMT AVEN SCARA3 RPL21 ST3GAL2 ERCC2 RPS13 PREB JMJD7 PSTPIP2 ADAMTS13 PLXNB1 TRAPPC10 OR12D2 STAT5B EXOC2 B3GNT4 OSGEP SPHK2 PNLIPRP1 CTIF BRD3 TET3 ZNF444 RXRA
TNPO2 PRRG2 VIL1 PDXK SCAND2P LRRC61 DDX56 VIPR2 WNT5A LINC01260 LMO1 NFKBIL1 TAF6L TACO1 TREML2 CHD3 GPR35 TMEM94 TAF1C STRA6 FSTL3 DIO3 RORC TMEM161A CCS
DENND4B FBXO41 RPS21 TGM2 AOPEP FBXL18 IGFBP2 NUDT2 ANAPC2 LIPE TSPAN1 ZC3H13 RIN3 EIF4G1 OR1F2P IBA57 RAD51D TRIM16 GLI1 PCDHGA9 POLG SCMH1 PRMT2 SRR B3GNT3
SCGB1A1 CLDN15 OSBPL11 ZSWIM1 CYP2D7 RRP1 FAM149B1 CDX2 CCKAR LGI2 SLC5A2 HSD17B8 KLHL12 MYOZ1 PCDHB13 XYLB CTRL B4GAT1 LZTS3 BRD3OS PIP4K2B SLC6A7 TCEA2 RNF208 MAPK9
RAB40C SMAD6 DDX51 DCAF15 LMX1B CELP RAD52 TERF2 SLC9A5 SCAMP4 MALL ATP7A MVD JMJD4 RARG PRMT7 CUTC CACTIN RPL37A KATNBL1 MYO19 EXTL2 GPR161 RPL27 POMC
POGLUT2 AGPAT2 DKKL1 AGK RGS6 CYP4F12 GRIN1 EPN1 PDX1 SAMD14 NOTCH3 EDAR FASTKD4 COL4A2 SAA4 SLC66A3 FGF6 PPP2R2D EPS8L2 MAN2C1 CRYGD AP4M1 CIZ1 DGLUCY PKP1
SCLY DNAJC17 TMCO6 RAB23 PTGES2 RASSF7 VEGFB ENOSF1 PML COQ4 INF2 S100A3 IQCE SFTPC NDUFAF1 ZBTB22 TTPAL FIRRM XRCC1 LRP3 STK25 FERMT1 MPI RUVBL1 VRTN
TFAP4 NIT1 PIDD1 SSBP3 LYRM9 SIPA1L3 DHRS12 ZNF592 PKP3 HRAS EXOSC7 JAK2 PRODH MPPED1 RPS6KA4 GAST MDFI MYL10 KLHDC3 NTHL1 ANKRD2 TMPRSS6 URM1 HGH1 GDPD2
STX17

Decreased expression (369):
CTSL, TMEM50A, LINC00588, NME1, AMELX, GRM7, WDR45B, HADHB, SLC45A2, H3-3B, CFAP68, FBXO4, GP6, KRTAP4-7, BTN1A1, TCP10L, ST8SIA3, MMP27, MLANA, H2AZ1, SMIM14, PDHA1, GSC2, MBNL1, ARG2,
DNAJC28, RBBP7, HS3ST3B1, CLCN5, SCGB1D1, PPT1, RAPGEF4, VEZT, KNL1, CMKLR2, COL8A2, PCDH11X, PPEF1, EIF4A3, MYH15, ZNF440, BTC, MCM3, VDAC2, TMCO1, PYCR1, OR2B2, GHR, ZBTB10, IFNA5,
ABI3BP, ATG10, SEMA3A, PRDX1, SOX10, ENO1, DCHS1, GDF15, IL37, GRM5, ITGA9, TBC1D29P, PEG10, CDC14A, LGALS13, G3BP1, USP1, TRPC5, GRPR, GDF11, PAIP1, ZNF41, TMEM144, TMEM147, SCN7A,
ARF1, SDCBP, KCNE4, HRH4, OPN1SW, RB1CC1, PPP4R2, KCNK7, PGRMC1, SH3BGRL3, STMN1, IFNA1, EPB41L2, YBX1, MAGIX, LAMP2, ZNF682, TNFSF13B, SNRPF, ACSL6, SSR2, PELO, CTSA, HSD17B7, THAP9,
PACC1, NPVF, PAPOLA, KANSL2, SLC5A4, FBXO5, RNF32, SEC31A, CHML, KRTAP1-3, BTG4, TRPM1, NRIP3, EIF5A2, CDK7, PLOD3, CYSLTR1, LRRTM4, S100A11, DENR, CNGB3, BTBD18, GRIA3, DNAJC9, DDI2,
EPRS1, NPBWR2, CMA1, MTUS2, FGF12, SIRT1, DDX3X, GPR19, ENOPH1, NASP, IFNA21, NPPB, ZNF780B, SIGLEC1, MBTD1, CHRNB4, FRMPD4, MAGEC3, TUBB2A, FN3KRP, USH2A, CORIN, ZNF80, MOG, RALGPS2,
NOAZFP, CDKN2A, ADAP2, TAS2R13, MAGED2, NPTX2, HTR2C, BPNT1, ADGRV1, FAM110B, ORMDL2, UBB, PHF14, RBMXL2, CREG1, DCLK2, ATXN3L, THAP9-AS1, ZNF674, GARNL3, HLA-F-AS1, IFNA14, TMC7, LAPTM4A, CNDP2,
TRPC6, PAX4, PPIP5K2, CRCP, PPP1CC, CCDC198, TMEM109, UNC5C, MYEF2, MC2R, MICA, ATP6AP1, ABL2, FAR2, CILK1, PRKG1, H2BC14, SCIN, GLA, CSRP2, FCF1, ACSL3, ZNF257, SEC14L3, KERA,
ZNF223, COX6A1, EIF4H, DIAPH3, HNRNPR, TAS2R9, HSPA9, SCN1A, INSL6, GPR18, CTAGE11P, XPO1, PAQR3, OR2J3, NEK1, GDAP1, AK5, ARL6IP1, ABCD2, ENOX1, CDKN1A, SMC1A, NAP1L1, HMOX1, GSTA3,
TMEM97, ZNF695, PAFAH2, TRPM2, DNAJB6, CSN3, RAB9BP1, IARS2, PICALM, APAF1, LATS1, RTRAF, TSBP1, OR2B6, TLL1, DYM, HHAT, LDLRAD4, YY1AP1, PRSS8, KRTAP9-9, GAGE1, YTHDF3, KLF10, CNKSR2,
NEU1, RPA1, ZBTB11, LRRC59, VIP, VAMP3, UTP18, MTHFD2, HNRNPA1, SGCG, NCOA4, CROCCP3, NRIP1, GABRB3, CDKN2D, HNRNPA2B1, ELOA2, STAMBPL1, TKTL1, TXNRD1, FBXO7, IMPA1, ZNF10, CBLL1, KPNA5,
SEC14L1P1, EFNA2, IL3, TFIP11, M6PR, FAM53C, KBTBD11, NEB, CLIC1, DDX43, RBM22, PABPC3, POU1F1, VEZF1, KPNA2, DDX1, DNAJC2, PNP, CTAGE1, EXOSC1, SPAG9, OPRM1, ARL8B, H3-4, FAM76A,
OSBPL1A, DIAPH1, NPY2R, RACGAP1, ZBTB6, TUBB6, GCM2, USP48, TRPC3, PTTG1IP, SEPTIN9, GPR17, FNBP1L, RHEBP1, SF3B1, ADGB, VENTXP1, SLC8A1, MICU1, NOL3, NAP1L2, TARS1, SFPQ, OR3A2, TEX41,
NGFR, ATP1B3, LIFR, ANKHD1, TOP2A, PLEKHB2, C5orf22, CLGN, SERINC1, EIF2B1, CENPU, IST1, MYRIP, COIL, HNRNPH2, BMP2K, ATG2B, RAB5A, TRAF3IP3, JMJD1C, NLGN1, SHCBP1, ATP6V0E1, DDOST, FBXL14,
DPYSL4, ESR2, UGDH, PYHIN1, POM121L2, MACO1, ARPC1B, RUNDC3B, EPB41L3, ATP5MC2, PPFIBP1, TRIM23, GSPT1, SRSF3, DROSHA, MYOC, TMOD2, KCNJ10, GPR75
